Organism: Homo sapiens
Source: Harmonizome dataset Tahoe Therapeutics Tahoe 100M Perturbation Atlas
Set type: drug perturbation
Association: gene-drug perturbation associations by differential expression of gene following drug perturbation
Measurement: gene expression by RNA-seq

Increased expression (100):
- FGFR2 (fibroblast growth factor receptor 2)
- HSPA5 (heat shock protein family A (Hsp70) member 5)
- NPSR1 (neuropeptide S receptor 1)
- MAML2 (mastermind like transcriptional coactivator 2)
- GFPT1 (glutamine--fructose-6-phosphate transaminase 1)
- MBNL2 (muscleblind like splicing regulator 2)
- IARS1 (isoleucyl-tRNA synthetase 1)
- HERPUD1 (homocysteine inducible ER protein with ubiquitin like domain 1)
- HSP90B1 (heat shock protein 90 beta family member 1)
- AGAP1 (ArfGAP with GTPase domain, ankyrin repeat and PH domain 1)
- KDM3A (lysine demethylase 3A)
- PTMA (prothymosin alpha)
- HSP90AB1 (heat shock protein 90 alpha family class B member 1)
- CANX (calnexin)
- ERRFI1 (ERBB receptor feedback inhibitor 1)
- FNDC3B (fibronectin type III domain containing 3B)
- ARHGAP32 (Rho GTPase activating protein 32)
- SEC31A (SEC31 homolog A, COPII component)
- GARS1 (glycyl-tRNA synthetase 1)
- HSPA9 (heat shock protein family A (Hsp70) member 9)
- HM13 (histocompatibility minor 13)
- ENO1 (enolase 1)
- MORF4L2 (mortality factor 4 like 2)
- ATXN1 (ataxin 1)
- ANLN (anillin, actin binding protein)
- ZCCHC7 (zinc finger CCHC-type containing 7)
- ANXA1 (annexin A1)
- PGK1 (phosphoglycerate kinase 1)
- GOLGA4 (golgin A4)
- HNRNPA2B1 (heterogeneous nuclear ribonucleoprotein A2/B1)
- NPM1 (nucleophosmin 1)
- ANKRD11 (ankyrin repeat domain 11)
- EHBP1 (EH domain binding protein 1)
- KLHL29 (kelch like family member 29)
- P4HA1 (prolyl 4-hydroxylase subunit alpha 1)
- AHNAK (AHNAK nucleoprotein)
- RAD21 (RAD21 cohesin complex component)
- CTNNA1 (catenin alpha 1)
- WDR45B (WD repeat domain 45B)
- KLF5 (KLF transcription factor 5)
- RBM39 (RNA binding motif protein 39)
- FAM13A (family with sequence similarity 13 member A)
- SET (SET nuclear proto-oncogene)
- TES (testin LIM domain protein)
- TMEM123 (transmembrane protein 123)
- PPP1R15A (protein phosphatase 1 regulatory subunit 15A)
- YWHAE (tyrosine 3-monooxygenase/tryptophan 5-monooxygenase activation protein epsilon)
- PPP2R2A (protein phosphatase 2 regulatory subunit Balpha)
- COG5 (component of oligomeric golgi complex 5)
- ESYT2 (extended synaptotagmin 2)
- FNIP1 (folliculin interacting protein 1)
- ESRP1 (epithelial splicing regulatory protein 1)
- PDIA6 (protein disulfide isomerase family A member 6)
- ZFAND3 (zinc finger AN1-type containing 3)
- GRB10 (growth factor receptor bound protein 10)
- PPP6R3 (protein phosphatase 6 regulatory subunit 3)
- HKDC1 (hexokinase domain containing 1)
- ANO1 (anoctamin 1)
- BIRC6 (baculoviral IAP repeat containing 6)
- SYNE2 (spectrin repeat containing nuclear envelope protein 2)
- TRA2A (transformer 2 alpha homolog)
- ITGA6 (integrin subunit alpha 6)
- TRPS1 (transcriptional repressor GATA binding 1)
- PTPRN2 (protein tyrosine phosphatase receptor type N2)
- EEPD1 (endonuclease/exonuclease/phosphatase family domain containing 1)
- EIF4A2 (eukaryotic translation initiation factor 4A2)
- NUPR1 (nuclear protein 1, transcriptional regulator)
- RAB6A (RAB6A, member RAS oncogene family)
- CCNY (cyclin Y)
- RAB1A (RAB1A, member RAS oncogene family)
- TAF1D (TATA-box binding protein associated factor, RNA polymerase I subunit D)
- NUP58 (nucleoporin 58)
- TAS2R14 (taste 2 receptor member 14)
- SRP54 (signal recognition particle 54)
- CLTC (clathrin heavy chain)
- TNKS (tankyrase)
- TAF15 (TATA-box binding protein associated factor 15)
- LRPPRC (leucine rich pentatricopeptide repeat containing)
- ARF4 (ARF GTPase 4)
- SETD5 (SET domain containing 5)
- SLC25A36 (solute carrier family 25 member 36)
- UBR5 (ubiquitin protein ligase E3 component n-recognin 5)
- COPB2 (coat protein complex I subunit beta 2)
- BTBD9 (BTB domain containing 9)
- AREG (amphiregulin)
- TBL1XR1 (TBL1X/Y related 1)
- HSPD1 (heat shock protein family D (Hsp60) member 1)
- PDIA3 (protein disulfide isomerase family A member 3)
- EGLN3 (egl-9 family hypoxia inducible factor 3)
- PMM2 (phosphomannomutase 2)
- SEL1L (SEL1L adaptor subunit of SYVN1 ubiquitin ligase)
- TM9SF3 (transmembrane 9 superfamily member 3)
- HIBADH (3-hydroxyisobutyrate dehydrogenase)
- ZNF292 (zinc finger protein 292)
- CXCL5 (C-X-C motif chemokine ligand 5)
- PICALM (phosphatidylinositol binding clathrin assembly protein)
- WARS1 (tryptophanyl-tRNA synthetase 1)
- MATR3 (matrin 3)
- CADPS2 (calcium dependent secretion activator 2)
- ATP1B1 (ATPase Na+/K+ transporting subunit beta 1)

Decreased expression (100):
- GAPDH (glyceraldehyde-3-phosphate dehydrogenase)
- TMSB10 (thymosin beta 10)
- GPRC5A (G protein-coupled receptor class C group 5 member A)
- B2M (beta-2-microglobulin)
- CLDN4 (claudin 4)
- CEACAM5 (CEA cell adhesion molecule 5)
- IFI27 (interferon alpha inducible protein 27)
- RPS19 (ribosomal protein S19)
- ACTN4 (actinin alpha 4)
- LOC102724023 (glutamine amidotransferase class 1 domain containing 3B)
- RPL23 (ribosomal protein L23)
- MUC1 (mucin 1, cell surface associated)
- PPDPF (pancreatic progenitor cell differentiation and proliferation factor)
- ITGA2 (integrin subunit alpha 2)
- ANXA2 (annexin A2)
- FTL (ferritin light chain)
- EIF1 (eukaryotic translation initiation factor 1)
- ST14 (ST14 transmembrane serine protease matriptase)
- S100A10 (S100 calcium binding protein A10)
- TMC5 (transmembrane channel like 5)
- RNF213 (ring finger protein 213)
- RPS21 (ribosomal protein S21)
- RPL35A (ribosomal protein L35a)
- LOC112694756 (uncharaterized LOC112694756)
- RPLP1 (ribosomal protein lateral stalk subunit P1)
- GPX2 (glutathione peroxidase 2)
- SCD (stearoyl-CoA desaturase)
- ACTG1 (actin gamma 1)
- SERPINB1 (serpin family B member 1)
- EGR1 (early growth response 1)
- C6orf132 (chromosome 6 open reading frame 132)
- SPTBN1 (spectrin beta, non-erythrocytic 1)
- RPS6 (ribosomal protein S6)
- S100P (S100 calcium binding protein P)
- INSIG1 (insulin induced gene 1)
- KRT19 (keratin 19)
- SEPTIN9 (septin 9)
- CLDN7 (claudin 7)
- POTEF (POTE ankyrin domain family member F)
- TUBB4B (tubulin beta 4B class IVb)
- TNFRSF21 (TNF receptor superfamily member 21)
- HSP90AA1 (heat shock protein 90 alpha family class A member 1)
- TMEM45B (transmembrane protein 45B)
- BCL2L1 (BCL2 like 1)
- ELF3 (E74 like ETS transcription factor 3)
- SHB (SH2 domain containing adaptor protein B)
- CD55 (CD55 molecule (Cromer blood group))
- RPL32 (ribosomal protein L32)
- MDK (midkine)
- MACC1 (MET transcriptional regulator MACC1)
- RPLP2 (ribosomal protein lateral stalk subunit P2)
- PRSS3 (serine protease 3)
- RBM47 (RNA binding motif protein 47)
- TXNRD1 (thioredoxin reductase 1)
- WWC1 (WW and C2 domain containing 1)
- JUP (junction plakoglobin)
- HLA-B (major histocompatibility complex, class I, B)
- RPL19 (ribosomal protein L19)
- S100A9 (S100 calcium binding protein A9)
- TOP2A (DNA topoisomerase II alpha)
- STK24 (serine/threonine kinase 24)
- BPTF (bromodomain PHD finger transcription factor)
- PKM (pyruvate kinase M1/2)
- KRT8 (keratin 8)
- ITGB4 (integrin subunit beta 4)
- COXFA4 (cytochrome c oxidase associated subunit FA4)
- RPL11 (ribosomal protein L11)
- RPL28 (ribosomal protein L28)
- RPL35 (ribosomal protein L35)
- CST3 (cystatin C)
- S100A11 (S100 calcium binding protein A11)
- CYSTM1 (cysteine rich transmembrane module containing 1)
- APLP2 (amyloid beta precursor like protein 2)
- AKAP9 (A-kinase anchoring protein 9)
- PLSCR1 (phospholipid scramblase 1)
- GSTP1 (glutathione S-transferase pi 1)
- EZR (ezrin)
- MYOF (myoferlin)
- ID1 (inhibitor of DNA binding 1)
- LIMA1 (LIM domain and actin binding 1)
- RRBP1 (ribosome binding protein 1)
- IFI6 (interferon alpha inducible protein 6)
- LMO7 (LIM domain 7)
- RPS8 (ribosomal protein S8)
- H1-0 (H1.0 linker histone)
- LPIN1 (lipin 1)
- TJP1 (tight junction protein 1)
- TNRC18 (trinucleotide repeat containing 18)
- TFF2 (trefoil factor 2)
- MUC17 (mucin 17, cell surface associated)
- SH3RF1 (SH3 domain containing ring finger 1)
- CDK2AP2 (cyclin dependent kinase 2 associated protein 2)
- RPS5 (ribosomal protein S5)
- UGCG (UDP-glucose ceramide glucosyltransferase)
- NCEH1 (neutral cholesterol ester hydrolase 1)
- BCAS3 (BCAS3 microtubule associated cell migration factor)
- BSG (basigin (Ok blood group))
- RPL34 (ribosomal protein L34)
- RPL12 (ribosomal protein L12)
- NHERF1 (NHERF family PDZ scaffold protein 1)

Gene list: Hesperidin_KATO III
Hesperidin perturbation in KATO III cell line (Tahoe Therapeutics)
